Non-Hodgkin Does Require Mono-Methylation GSE62056 3
Homo sapiens, Enrichr library RNAseq Automatic GEO Signatures Human

Study: GSE62056
Set type: genes differentially expressed between conditions of a GEO RNA-seq study

Up-regulated or higher (250):
MYBPH, AC013461.1, YPEL2, DENND5B, LGALS9, GORASP1, PECAM1, PCDHB8, ISG15, MT2A, PLEKHH1, PRR15L, EPSTI1, TMOD2, NEDD4L, ASB13, TP53INP1, CRYM, GABBR1, SLC43A2, ZBP1, SETBP1, SLC25A29, ACE, OASL,
SPP1, IFIT2, APOBEC3G, CAPG, UNC93B1, DUSP3, CTSO, ADAM22, FLNB, PARP10, CHST15, DHCR7, SERPINA11, MAPKAPK2, TNNI1, OAS3, BMX, FCRL3, IFIT1, CNP, PDZRN4, PLCB2, CH507-42P11.8, UBE2L6, TRIM21,
CMPK2, RP11-1036E20.7, FMOD, IGKV2-28, FBXO39, AGR2, SESN3, RASSF4, APOL3, PTMS, SAMD9, MOV10, CASP4, TANC2, BACH2, LHFPL2, TRIM22, IFI44, RTP4, CTD-2521M24.13, MT1B, IGLL5, S100A6, SLC1A1, SPIB,
CYP2U1, PLEKHB1, ILDR2, GNB4, SLC2A6, CORO2B, TMSB10, NLRP4, HSH2D, IFI44L, LAMC1, SLC25A43, TSC22D1, CASP1, RABGAP1L, EIF2AK2, ITPR1, STAT2, DDN, ZBTB42, AFF3, HIP1R, EPHB1, TAP1, GNB3,
IRF7, PNKD, SAMD9L, OTOF, RGCC, NMI, LSP1, HLA-F, CD40, FZD3, RHBDF2, SOX9, OAS1, IFI16, HEPACAM2, SPTBN2, TRIB1, GPR161, SEPTIN8, STAT1, AIM2, ADD3, SPOCK2, IFI6, ARHGAP18,
RIN2, PALM2AKAP2, LSS, KLHL13, PITX1, GATM, SLC22A5, LGALS3BP, ABCA7, CTNNA1, MGLL, TSPAN13, AHNAK2, SLC41A1, CORO1C, SP110, IFIT5, LBH, CLCF1, IQSEC1, ABAT, KIF26B, EPB41L1, PLVAP, PML,
PAPLN, PARP14, RHOC, UCP2, LINC03040, XAF1, SLC12A6, MPZL1, BPIFA2, KIAA1210, TLR7, MT1X, SRGN, IL13RA1, CAVIN2, HOMEZ, BST2, SAMHD1, MX2, CARD16, IGHG1, DUSP4, DDX60, DHX58, CYTH1,
TNFSF10, TAMALIN, RP1-152L7.5, PARVG, CYTH3, IFI27, FGD2, MYD88, IFIH1, CNR1, RIGI, HDAC9, SRGAP3, TMEM100, HERC6, RSAD2, MVB12B, USP18, GPR55, CPNE5, RNF213, ECI2, GSX2, GRN, PLD4,
CES5A, AEBP1, IFITM1, NT5C3A, HES6, OAS2, P4HA2, L3MBTL4, PPM1K, UBA7, CHST2, CSF2RB, GADD45A, IGHV4-39, GAB3, KLF13, PRDM1, TREX1, RECK, EXT1, GBGT1, AMOTL1, DLG2, MX1, ANO9,
THEMIS2, IFI35, DDX60L, MTUS2, NDRG4, GNG7, TRIM25, PHKA2, ANKRD26P1, HELZ2, P3H3, MVP, ADPRH, DOCK9, PARP12, JCHAIN, NCAM1, IFIT3, EPHB2, SPON2, AMIGO2, SHFL, NT5DC3, GFI1B, PLSCR1

Down-regulated or lower (250):
AARS1, AC254944.1, ACTR10, ADM2, ANKRD28, ARL6IP6, ARPC5L, ASAP1, ASNS, ASPM, ATAD2, ATF3, ATF4, ATF5, ATP6V1G2, BEST1, BIRC5, BRAF, BRCA1, BUD31, C12orf75, CARS1, CBLB, CBX4, CCDC71L,
CCNB1IP1, CCP110, CCPG1, CDC25A, CDC45, CDCA5, CDKN3, CEBPB, CEBPG, CENPE, CENPL, CENPM, CENPN, CHAC1, CHD1, CHL1, CHRAC1, CKAP2L, CKS1B, CLIC4, CMTM3, CNOT6L, CRYBG1, CTH, CWC27,
CYP2R1, DDIT3, DDIT4, DEK, DNAJC12, DNAJC15, DNASE2, DRAM2, DYNLT2B, E2F1, EDEM1, EGR1, EIF1, EIF1B, EIF2S2, EIF4E, ENDOU, ESRP1, ETV4, ETV5, FAM167A, FBXO5, FNBP1, FRG1HP, GARS1,
GCSHP3, GDAP1L1, GGNBP2, GHITM, GINS3, GLS, GON7, GOT1, GPATCH11, GPT2, GRPEL2, GSE1, HASPIN, HCK, HECW2, HLA-DMB, HLCS, HMGB2, HOXB9, HSPA9, HTR3A, IARS1, IFNGR1, IFRD1, INHBC,
INHBE, INIP, IRF2BP2, ITGAE, ITGB2, KCNMB3, KCNQ5, KDM6B, KIF14, KIF2C, LONP1, LRRFIP1P1, LST1, LTA, LYL1, MAP1LC3B, MAP2K5, MAP2K6, MAPK10, MIA2, MND1, MOB3A, MTHFD1L, MTHFD2, MTX3,
MYRFL, NAB2, NBR2, NCAPG, NDC80, NEMP1, NFE2L1, NFIX, NHSL1, NIBAN1, OGN, ORM2, PAG1, PBK, PCK2, PHGDH, PHLPP1, PIERCE2, PLAGL2, PLCXD1, PLIN2, PLK4, PLPP3, PLRG1, PLXNA1,
PMAIP1, PMS2P6, PPIG, PPP1R18, PRR11, PSAT1, PSMC3IP, PTAFR, PTPN6, PXK, RAB39B, RAD21, RBL1, REV3L, RFFL, RFX3, RGS16, RGS18, RHNO1, RMI2, RMND5A, RNF187, RNF19B, ROCK1P1, RP11-1023L17.2,
RP11-823P9.3, RP9, RPL23AP45, RPL39L, RTN3, RUMY1, RUMY2, RUMY3, RUMY4, S1PR2, SARS1, SBDS, SDC3, SEL1L, SEMA7A, SENP1, SESN2, SH2D1A, SIRT1, SKA1, SKA3, SLC12A8, SLC16A6, SLC1A5, SLC38A1,
SLC38A2, SLC39A8, SLC3A2, SLC43A1, SLC7A1, SLC7A11, SLC7A5, SLF2, SMG1P7, SNAPC1, SNHG33, SNTB1, SNX25, SPNS3, SPX, ST8SIA4, STAMBPL1, TACC1, TARS1, TBC1D8, TBPL1, TCEA1, TDRD6, TFF1, TIFA,
TLR6, TMCC3, TMED7-TICAM2, TMEM18, TMEM267, TMEM268, TNC, TNF, TOR4A, TRIB3, TSPOAP1, TUBE1, UNC5B, WARS1, XBP1, XPOT, YARS1, ZBED3, ZCCHC8, ZFP36L2, ZFP69B, ZNF714, ZNF718, ZNF85, ZNF90
